# Benoxaprofen-89 mg/kg in CMC-Rat-Liver-3d

Organism: Rattus norvegicus
Source: Enrichr library DrugMatrix
Set type: genes differentially expressed in rat or human cells and tissues after a compound
Resource: https://ntp.niehs.nih.gov/drugmatrix/

Up-regulated or higher (293):
A2m, Abcd3, Acaa1b, Acaa2, Acadl, Acadvl, Acat1, Acbd6, Acox1, Acsl1, Acsl4, Adh1c, Adtrp, Afg3l2, Aig1, Akap4, Akr1a1, Akr1d1, Alb, Amigo3, Ap1ar, Arf4, As3mt, Tat, Atp5mc3,
Atp5pb, Bpnt1, Bzw1, C1qbp, C1s, C3, C4bpa, C4bpb, C9, Ccdc47, Ccdc86, Cd14, Cd302, Cd36, Cd63, Cdv3l1, Cebpd, Cfl1, Chpt1, Churc1, Cidea, Cisd1, Cisd3, Cltc, Clu,
Cmbl, Col18a1, Copa, Copg1, Copz1, Cox5a, Cp, Cpne8, Cpt1a, Cpt1b, Cpt2, Crat, Creld2, Crot, Ctsl, Ctss, Cxcl1, Cxcl9, Cycs, Cyp8b1, Dcn, Decr1, Dhdds, Dnajb9, Dnajc3,
Dpagt1, Dynll1, Ebp, Echs1, Eci3, Eef1b2, Ehhadh, Lbp, Eif2s1, Eif2s2, Eif3h, Eif4a1, Emc3, Emc6, Enc1, Ephx2, Ets2, F5, Fabp7, Fah, Fam111a, Fgb, Fkbp11, Fkbp1a, Fmo5, Fndc3b,
Fth1, G3bp2, Gabarap, Gadd45a, Galnt2, Gc, Gda, Glmp, Glyatl2, Gstt3, Gtf2b, Hacl1, Hadhb, Herpud1, Hmgcs1, Hmox1, Hnrnpk, Hp, Hsd17b12, Hsd17b6, HSD3B, Hspa13, Hspa5, Hspa8, Hspe1,
Icam1, Immt, Irak1, Itih4, Jpt2, Kdelr2, Klf9, Kti12, Lcn2, Ldhal1, Litaf, LOC120102456, LOC679725, Lrpprc, Manf, Mat1a, Mrpl17, Mrpl30, Mrps12, Mrps18b, Mtch2, Myadm, Myh9, Nap1l1, Napa,
Ndufa3, Ndufb5, Nek6, Net1, Nherf1, Nlgn2, Nme2, Nob1, Nop10, Npm1, Nqo1, Nrbp2, Nudt7, Nupr1, Nus1, Olig1, Orm1, Os9, P4hb, Pacc1, Pcbp1, Pcolce, Pdia3, Pdia4, Pdk4,
Pex11a, Pgam1, Pgrmc2, Plaa, Plac8, Plpp5, Plrg1, Pnpla2, Ppcs, Prkar2a, Prps1, Psenen, Psma1, Psma5, Psma6, Psmd2, Pum3, Pxmp4, Rab5if, Rab6a, Rack1, Rapgef4, Rbis, Rbm3, Rbm8a,
Rcl1, Rdh16, Retreg1, Retsat, RGD1563521, Rnf10, Rnps1, Rpl10, Rpl10a, Rpl12, Rpl23, Rpl39, Rps11, Rps20, Rps3a, Rps5, Rps6, Rps8, Rraga, Rsl1d1, S100a9, Sec11a, Sec11c, Sec22b, Sec23b,
Selenof, Serp1, Serpina10, Serpina11, Serpina3n, Serpina7, Serping1, Slc16a1, Slc22a18, Slc25a20, Slc27a2, Slc34a2, Slc38a2, Slc38a3, Slc38a4, Slc3a2, Slc44a4, Slc4a4, Smpd1, Snrpel1, Sod2, Sorbs1, Spcs3, Srm, Srsf5,
Ssr1, Ssr2, Ssr3, Stap2, Stat3, Stx18, Suclg1, SULT1C1, Syvn1, Tacr1, Tcp1, Tfg, Tgm2, Tgoln2, Timm10b, Tm4sf4, Tm9sf2, Tmed10, Tmed2, Tmem14c, Tmem176a, Tmem248, Tnfsf12, Tprg1l, Tpt1,
Trappc13, Txn1, Txnip, Ube2g2, Ufl1, Ufsp2, UGT1A6, Uso1, Vdac2, Vdac3, Vnn1, Wdr12, Wdr83os, Yars1, Zc3h15-ps3, Zfp598, Zfp638

Down-regulated or lower (307):
Ttn, Ftcd, Manba, Tsku, Urod, Echdc2, Trap1, Sert1, Zfp36l1, Pnp, Crem, Ccl6, Srd5a1, Dpys, Rdh7, Ankrd46, Ahcy, Grhpr, Gbe1, Ca5a, Bri3, Osbpl9, Calm2, Src, Kmo,
Ugt2b15, Dhrs3, Pah, Dab2ip, Asgr2, Mgst1, Tmem205, Amacr, Slc10a1, Abcb11, Ctsc, Abcc2, Rnls, Mrpl15, Enpep, Mtarc2, Nit2, Itih3, Phlda3, Nme3, Igfbp3, Dgat2, Ppa1, Rarres2, Cela1,
Rab29, Prdx4, Adi1, Carhsp1, Ddc, Ca3, Rab38, Vtn, Ndfip1, Furin, Glul, Anapc11, Pgk1, Serpina3m, Cdh1, Pon2, Csrp1, Slc22a1, Rcbtb2, Mgmt, Secisbp2l, Inmt, Slc2a2, Serpina3c, Stard10,
Bsg, Mgat4b, Fetub, Uqcc2, Mtarc1, Osgin1, Sccpdh, Acy1, Pecr, Vkorc1, Alad, Ei24, Cdip1, Pigr, Pgrmc1, Comt, Adipor2, Cyp2a2, Tbca, Spp2, Mcee, Hal, Bkgd, Dynlt3, Fez2,
Lsr, Ppp1r3c, Avpr1a, Plbd2, Aadac, Crym, Dio1, Atp5f1c, Znrf1, Slc66a2, Lhpp, Gls2, Abat, Ndufb8, Gjb1, Selenow, Depp1, Rnase4, Cyp2f4, Gcgr, Rnf19a, Gusb, Baat, Ctdsp1, Sult1e1,
St3gal6, Nsdhl, Helz2, G0s2, Isca2, Atp5po, Dcxr, Aox1, Cyp2c6, Ces1c, Nrep, Pkdcc, Lcat, Dnase1l3, LOC120101643, Htra1, Ltbp4, Upb1, Fcna, Ptgr1, Gclm, Dmgdh, Insig2, Use1, Cops9,
Araf, RGD1564906, Ephx1, Acly, Prodh1, Apoe, Zfyve21, Atp5mc1, Arap1, Cpq, Prodh2, Plg, Prkd3, Atp5f1a, Cavin3, Cyp2c11, Fasn, Cyp2e1, Mif, Mpnd, Pdia5, Fads1, Dpp4, RGD1561181, Rpl6,
Map2k5, Sod1, Slco2b1, Psme1, Cxcl12, Fahd2a, Ugp2, Alcam, Cebpa, Hmgn1, Nr1h4, Creg1, Ndufa5, G6pc1, Cdc50a, Adhfe1, Abcc6, Cth, Notch2, RGD1565157, Apcs, Stbd1, Tmem150a, Cyp2c22, Ang,
Ccdc126, Macroh2a1, Mpc1, Maob, Apoc1, Fabp1, Cyp7a1, Papss2, Acadm, Mpst, Diaph1, Ttc13, Cyp3a18, Hao2, Bckdhb, Sigmar1, Lipc, Cdo1, Yipf1, Tmem53, Timm8a1, Akr1c14, Mrpl16, Bola1, Acss2,
Cyp4f6, Nt5e, Tsc22d1, LOC100125365, Pfdn1, Cbs, Cideb, Pxmp2, Dhtkd1, Prph, Arhgef19, Serpind1, Sparc, Akr7a3, Sdhb, Ctsf, Stac3, Nlrp6, Calm3, Macrod1, Pklr, Gnmt, Khk, Azgp1, Gckr,
Tst, Fam162a, Gclc, Urah, Gsta2, Pck1, Xpo7, Eef2, RGD1565889, Dnajc9, Selenbp1, Hrg, Nfib, Wbp1l, LOC685548, Vegfa, Tubb4b, Cyp1a2, Apoa5, Aspg, Slc39a8, Txndc15, Rbp1, Fmo3, Snrnp25,
Apoa2, Pon1, Gamt, Rdh11, Smad5, C1qa, Kank1, Glod5, Proc, Oaf, Otc, Tmpo, Gck, Gstm1, Gsta3, Pmvk, Slc37a4, Fmo1, Apoa1, Kynu, Nfe2l2, Inpp5d, Sult2a1, Cyp51, Rida, Pemt,
Selenop, Shmt2, Haao, Stmn1, Taldo1, Ethe1
